Gene set: MGS74 Human skel muscle polymyositis v ctl PMID 12391344
Species: Homo sapiens
Database: Enrichr library SysMyo Muscle Gene Sets
Study: PMID:12391344
Set type: genes differentially expressed in disease samples or models against controls
Resource: http://sys-myo.rhcloud.com/

Up-regulated or higher (110):
- MYBPH (myosin binding protein H)
- IGF2 (insulin like growth factor 2)
- CHN1 (chimerin 1)
- PDXK (pyridoxal kinase)
- FCN1 (ficolin 1)
- CD163 (CD163 molecule)
- GMFG (glia maturation factor gamma)
- CCL8 (C-C motif chemokine ligand 8)
- TNNT2 (troponin T2, cardiac type)
- SKAP1 (src kinase associated phosphoprotein 1)
- CD27 (CD27 molecule)
- NR1H3 (nuclear receptor subfamily 1 group H member 3)
- CORO1A (coronin 1A)
- CYP1B1 (cytochrome P450 family 1 subfamily B member 1)
- IFI30 (IFI30 lysosomal thiol reductase)
- PFN1 (profilin 1)
- CD52 (CD52 molecule)
- CXCR6 (C-X-C motif chemokine receptor 6)
- GZMK (granzyme K)
- CD53 (CD53 molecule)
- CXCL9 (C-X-C motif chemokine ligand 9)
- ARL4C (ARF like GTPase 4C)
- TBXAS1 (thromboxane A synthase 1)
- COL1A1 (collagen type I alpha 1 chain)
- MYOG (myogenin)
- PFKP (phosphofructokinase, platelet)
- UBD (ubiquitin like modifier D)
- SLC38A6 (solute carrier family 38 member 6)
- TYMP (thymidine phosphorylase)
- IL10RA (interleukin 10 receptor subunit alpha)
- PLA2G2A (phospholipase A2 group IIA)
- ANGPT2 (angiopoietin 2)
- IGFBP4 (insulin like growth factor binding protein 4)
- ACP5 (acid phosphatase 5, tartrate resistant)
- MYH3 (myosin heavy chain 3)
- FMNL1 (formin like 1)
- HLA-DQB1 (major histocompatibility complex, class II, DQ beta 1)
- DDX17BTN3A2
- MYH8 (myosin heavy chain 8)
- CU457734.1
- MYL4 (myosin light chain 4)
- LCP1 (lymphocyte cytosolic protein 1)
- SOD2 (superoxide dismutase 2)
- ARPC1B (actin related protein 2/3 complex subunit 1B)
- DDN (dendrin)
- PLTP (phospholipid transfer protein)
- CHRNA1 (cholinergic receptor nicotinic alpha 1 subunit)
- APOE (apolipoprotein E)
- RENBP (renin binding protein)
- ISG20 (interferon stimulated exonuclease gene 20)
- CCL5 (C-C motif chemokine ligand 5)
- PLA2G15 (phospholipase A2 group XV)
- GCH1 (GTP cyclohydrolase 1)
- CCL21 (C-C motif chemokine ligand 21)
- SASH3 (SAM and SH3 domain containing 3)
- PYGL (glycogen phosphorylase L)
- HLA-DQA1 (major histocompatibility complex, class II, DQ alpha 1)
- MXRA5 (matrix remodeling associated 5)
- PLAAT4 (phospholipase A and acyltransferase 4)
- CLIP3 (CAP-Gly domain containing linker protein 3)
- MMP9 (matrix metallopeptidase 9)
- HMOX1 (heme oxygenase 1)
- TIAM1 (TIAM Rac1 associated GEF 1)
- SPP1 (secreted phosphoprotein 1)
- MYO1F (myosin IF)
- RUNX3 (RUNX family transcription factor 3)
- RBPMS (RNA binding protein, mRNA processing factor)
- CCL18 (C-C motif chemokine ligand 18)
- JUNB (JunB proto-oncogene, AP-1 transcription factor subunit)
- EVI2B (ecotropic viral integration site 2B)
- HLA-B (major histocompatibility complex, class I, B)
- RAC2 (Rac family small GTPase 2)
- JCHAIN (joining chain of multimeric IgA and IgM)
- FGL2 (fibrinogen like 2)
- PTPN22 (protein tyrosine phosphatase non-receptor type 22)
- TMEM259 (transmembrane protein 259)
- ACTC1 (actin alpha cardiac muscle 1)
- PSMB8 (proteasome 20S subunit beta 8)
- ITGB2 (integrin subunit beta 2)
- GZMA (granzyme A)
- CXCL11 (C-X-C motif chemokine ligand 11)
- VCAM1 (vascular cell adhesion molecule 1)
- SERPINE1 (serpin family E member 1)
- APOBEC3G (apolipoprotein B mRNA editing enzyme catalytic subunit 3G)
- FADS2 (fatty acid desaturase 2)
- IRF1 (interferon regulatory factor 1)
- GUSBP11 (GUSB pseudogene 11)
- KLRB1 (killer cell lectin like receptor B1)
- PSMB9 (proteasome 20S subunit beta 9)
- ERBB3 (erb-b2 receptor tyrosine kinase 3)
- PTPRC (protein tyrosine phosphatase receptor type C)
- GM2A (ganglioside GM2 activator)
- SEC16A (SEC16 homolog A, endoplasmic reticulum export factor)
- SAA1 (serum amyloid A1)
- HLA-DRB1 (major histocompatibility complex, class II, DR beta 1)
- CHI3L1 (chitinase 3 like 1)
- TNC (tenascin C)
- EMP3 (epithelial membrane protein 3 (MAM blood group))
- ARHGAP4SERPINB1
- CCL13 (C-C motif chemokine ligand 13)
- LCK (LCK proto-oncogene, Src family tyrosine kinase)
- CXCL10 (C-X-C motif chemokine ligand 10)
- LILRB5 (leukocyte immunoglobulin like receptor B5)
- LST1 (leukocyte specific transcript 1)
- CD14 (CD14 molecule)
- RRAS (RAS related)
- TIMP1 (TIMP metallopeptidase inhibitor 1)
- STAT1 (signal transducer and activator of transcription 1)
- TRAF3IP3 (TRAF3 interacting protein 3)
- CASP1 (caspase 1)
